# Macroh2A1 Paracrine-Mediated Chemoresistance Cd25 GSE131680 1

Organism: Homo sapiens
Source: Enrichr library RNAseq Automatic GEO Signatures Human
Set type: genes differentially expressed between conditions of a GEO RNA-seq study

Up-regulated or higher (250):
CLIC4 GREB1 SLC25A6 CGAS OXCT1 REG3A CNOT11 PANX2 AP3M2 CBR4 TBC1D8 INPP5D TBL1X GABARAPL1 ALDH2 CNTNAP2 SLC6A6 SRSF8 CTH DNMBP ADAMTS16 PHKA2 TMT1A LDLRAD4 H2BC21
A1BG ETNPPL MBTD1 SULT1A1 ZBED1 SULF2 RBP2 SLC16A5 ETV5 KIF11 TBX2 RELN GARIN5A MSL3 KDM3A BCHE CKB TENM2 ZMYND8 CHAC1 GALNT5 SH3BP2 ACSM2B POLR2A MYCN
EGF SLC27A2 ABCC2 BCAN DAPK1 NEO1 UTS2R GCA NLRP1 TDO2 DCAKD KNG1 ZNF788P RNF157 HACD1 SLC13A5 MYEF2 DCAF1 UGT2A3 EMC10 STEAP2 HTRA3 BKGD LGR5 PYGL
OR2I1 ID4 C4BPA DACT2 MTHFD2 PSAT1 SATB1 FYN HPN FABP5 IFT27 KREMEN1 KANK1 GATM GPT2 ISYNA1 HOXD1 SULT1A2 ZNF852 PCSK9 SPARC LBP PIGZ WNT5A GPX3
AFP SLC2A2 LRP2 ELOVL6 DPYSL4 KRT17P8 SLC44A2 GASK1B LYZ PLG ZMAT2 FGFR2 C3 DUSP6 PAH ZNF730 MBOAT4 NAV3 AFMID UNC5B PLCXD1 ALDH6A1 SPHK1 GTF2IP4 STAMBPL1
SLC1A5 COQ8A H1-2 YARS1 GC ZNF429 PATJ SLC16A10 PHGDH TMEM245 CRIP1 DDIT4 S100P NCBP2 SLFN13 FAM117B IGDCC3 ASS1 GPX8 CEP44 PLA2G4A ATP8A1 FMN1 GDF11 ASNS
FMN2 NDRG2 TBX3 TMTC2 CXCL6 SAPCD2 NT5DC2 MALRD1 TMEM243 LGALS3BP ACSF2 OAS1 CD24 SMAD6 EHHADH DGKK NARF NTRK2 ALDH4A1 MTMR4 SCRN2 AKR1C3 H4C8 TPST2 SMAD9
ALDH8A1 GLUD1 GNAL CPXM1 CROT SULT2A1 CELSR3 UBXN7 SPON2 CCDC186 MAP2K6 IRAK3 RP11-382A20.3 TRDN CPN2 CADPS2 ASMTL BCAT1 ADAM19 PLEKHA4 ZNF197 ABCA2 C14orf132 IER5L FAM111A
SLCO1B3 NXPE3 EIF4EBP1 RBP1 RARRES2 INHBE CORO2A LENG8 EPDR1 ST3GAL5 SLC2A10 SERPINA3 PLA2G7 MSX1 STC2 SUFU ADH6 ACSS3 CSRP2 TXNIP SDR42E1 PPP1R3C DSE EFHD1 ZNF618
RNF149 GAS2L3 SALL1 CD7 ANTXR1 PRKX MYH4 CRYBG1 H2AC6 SNAP25 BRD3 ATF7IP EDIL3 H2BC12 SAMD11 LCT PARP11 SLC6A9 NAALAD2 PCMTD1 HMGN3 POLD1 STAT6 FOLH1 ZNF114

Down-regulated or lower (250):
WLS, CDH6, ITGA2, MYADM, PALS2, PDGFA, GABRA2, ENAH, GBP2, PRRX1, FILIP1L, GPRC5B, SCCPDH, PRSS23, HAL, MPP1, TTC17, SLC20A2, CDHR5, ARPC5, PMF1, TINAGL1, CTXND1, ROBO1, KRT19,
VPS13D, C19orf33, UGT2B15, MYO5B, TIPARP, LSAMP, CES1, PITRM1, GRIA3, TRIB1, RHPN2, NUAK2, STBD1, SYT11, B3GALNT1, CYP2B6, MGLL, CTSH, SYT7, SIPA1L2, EPHX1, THSD4, RHOC, SCRN1, APLN,
SORCS2, SUSD4, PDE3A, SUSD2, CD47, TNC, TFF1, LURAP1L, ADGRE5, S100A16, KLF4, IQGAP1, VIM, IRS2, HCAR3, CASK, TP53BP2, GPC6, TNFRSF11B, LTBP1, ZYX, NTS, MANBA, TMEM176A, PMP22,
CXCL8, EIF6, TSHZ2, LAMC2, RHOU, CCNYL1, RASD1, GPATCH4, ACSL5, FUT8, ERICH5, SPSB1, MKRN3, FZD5, S100A6, LAD1, DEGS1, PTPRR, BTG2, CDC73, FAM50A, TCTA, B3GALT1, GUSB, LAMA3,
TMEM184A, ATP6V0D1, RASSF9, SLC7A6, ATP2B4, AHR, PRKCE, VIL1, KLRK1, GNAZ, CYP1A1, PPP1R1A, A2M, INHBB, SLC2A8, HYI, FGB, TFR2, GLIPR2, PPL, GALNT10, APOC4-APOC2, FAM107B, CD44, LMCD1,
AJUBA, EPHA5, PAWR, AREG, LUM, DMD, POLR3C, CCN1, GNAI3, CCN2, CREB5, SLC9A8, PAPSS2, HPGD, ADGRG6, HSD3B7, NCF2, B3GALT2, CIDEB, CNN2, PLK2, CILP2, KIRREL1, TLL1, MANEAL,
OPN3, CDKN2B, LRP12, CDH12, AQP3, BMP2, DUSP4, CD38, OLFML2A, CD9, SERPINB8, EXT2, ASPH, CLTB, MYL9, PARD3, ETS2, ABCB10, CTSF, FLNC, GRINA, TGFBR2, VCL, ISM1, SPINT1,
NTN4, ARL2BP, VSIR, CDH17, AGR2, OCLN, FGG, SLC46A1, CPA2, TMEM62, RNF115, CERS2, TUFT1, CXCL16, CUL2, AC027612.6, C3orf38, EEF1A2, COL6A2, LTBP4, KLHL5, HDAC9, BICC1, OTULINL, ANXA3,
KIFAP3, AFF3, EXT1, MICAL2, JAG1, SLFN11, NR3C1, ELFN2, PACS1, RNF19A, SMOX, SYNPO, SI, TMSB4X, TMEM176B, EGLN1, MACROH2A1, SAA4, RAB27B, RELB, FGA, TAGLN2, TNFRSF21, MBTPS2, GLP1R,
NACAD, PDGFB, TGFB2, EFEMP1, ARSJ, FKBP10, OPTN, CAPN2, KRT10, IL2RG, SOCS2, LMNA, RAPGEF5, KRT23, BMP8B, EDN1, GAL, SBDS, COL6A1, MISP, ACTN4, DHRS7, GDF15, DNAJC3, ESYT2

Study: GSE131680
